Organism: Homo sapiens
Source: Enrichr library LINCS L1000 Chem Pert
Set type: genes differentially expressed after treatment with a drug or compound
Resource: https://clue.io/

Up-regulated or higher (152):
MINDY1, MTUS1, IDH1, ALDH6A1, LMOD1, MEIS1, FBLN1, PTN, ORAI3, RETREG1, PLAAT4, LGALS3BP, NAV2, KRT19, PLSCR3, BTG2, NNT, TUBA1A, XYLT1, HCFC1R1, PIGB, GSTA4, NME3, STS, FGFR3,
COL4A5, FOXO1, SVIL, FGFR2, SLC2A3, MTSS1, IFIT3, CDKN1A, RHOV, ATF3, MEF2C, NIPSNAP1, H2BC5, LUM, TMEM135, JAG1, NFE2L1, COL21A1, MVP, EYA2, ETV1, GYG2, BEX1, RARRES2, UBA7,
DDX17, ATP9A, NREP, ROGDI, FADS1, CRELD2, NUPR1, NHERF1, CYBA, BEX3, CAMK2N1, ALDH3B1, ADAM10, ITPRID2, VCAN, H2AC6, CCNG1, WFDC1, RPS27L, MXI1, ANK2, ERBB3, CHIC2, GPM6B, TENT5A,
ACO2, OLFML2A, MSRB2, ZMAT3, SELENBP1, C14orf132, FDXR, ALDOA, SYT11, TRIM22, DHRS1, ACTA2, FXYD3, GAS1, BTG1, SULT1A2, WDR13, TPP1, GBP2, CHAC1, SOX2, CCNG2, TMT1A, KAZN, VWA5A,
WIPI1, CAPN3, TOX, MFGE8, MAGED2, NSG1, CLEC11A, CSRP1, SCCPDH, PRAF2, GOLGA8B, PDGFD, BEX4, SULT1A1, PYGL, MAPT, PIR, TRIM2, PAPSS1, PLAAT3, ADD3, CKB, ARMCX2, LY96, PIK3R1,
ZCCHC24, DCN, SLC67A1, TST, SLC2A10, GALC, HSPA2, NEAT1, SSPN, IFITM1, MMP11, LONP2, PBX1, MAGED1, SPATA20, ETS2, NDRG2, TMED10, HNMT, PBXIP1, DDR2, MXRA5, VAT1, DDB2, COL1A1,
GABARAP, PLEKHA5

Down-regulated or lower (118):
- HELLS (helicase, lymphoid specific)
- HMGB2 (high mobility group box 2)
- TNFRSF12A (TNF receptor superfamily member 12A)
- SMURF2 (SMAD specific E3 ubiquitin protein ligase 2)
- RFC3 (replication factor C subunit 3)
- TCL1A (TCL1 family AKT coactivator A)
- FCER1A (Fc epsilon receptor Ia)
- CDC6 (cell division cycle 6)
- HSPA8 (heat shock protein family A (Hsp70) member 8)
- TUBG1 (tubulin gamma 1)
- RRM2 (ribonucleotide reductase regulatory subunit M2)
- MCM10 (minichromosome maintenance 10 replication initiation factor)
- TEX10 (testis expressed 10)
- RALA (RAS like proto-oncogene A)
- CDK1 (cyclin dependent kinase 1)
- CEP55 (centrosomal protein 55)
- UAP1 (UDP-N-acetylglucosamine pyrophosphorylase 1)
- CYTL1 (cytokine like 1)
- FOSL1 (FOS like 1, AP-1 transcription factor subunit)
- FEN1 (flap structure-specific endonuclease 1)
- PLK1 (polo like kinase 1)
- MGLL (monoglyceride lipase)
- SLC29A1 (solute carrier family 29 member 1 (Augustine blood group))
- POLE2 (DNA polymerase epsilon 2, accessory subunit)
- UBE2C (ubiquitin conjugating enzyme E2 C)
- MCM7 (minichromosome maintenance complex component 7)
- VDAC1 (voltage dependent anion channel 1)
- NAA15 (N-alpha-acetyltransferase 15, NatA auxiliary subunit)
- H4C3 (H4 clustered histone 3)
- CCNC (cyclin C)
- PARP2 (poly(ADP-ribose) polymerase 2)
- MCUR1 (mitochondrial calcium uniporter regulator 1)
- GALNT14 (polypeptide N-acetylgalactosaminyltransferase 14)
- CHEK1 (checkpoint kinase 1)
- S100A8 (S100 calcium binding protein A8)
- STMN1 (stathmin 1)
- USP1 (ubiquitin specific peptidase 1)
- SLCO4A1 (solute carrier organic anion transporter family member 4A1)
- PHLDA2 (pleckstrin homology like domain family A member 2)
- DEK (DEK proto-oncogene)
- TENT4A (terminal nucleotidyltransferase 4A)
- HPRT1 (hypoxanthine phosphoribosyltransferase 1)
- MOK (MOK protein kinase)
- NCAPD3 (non-SMC condensin II complex subunit D3)
- ECT2 (epithelial cell transforming 2)
- ME1 (malic enzyme 1)
- SNRPA1 (small nuclear ribonucleoprotein polypeptide A')
- EIF1AX (eukaryotic translation initiation factor 1A X-linked)
- EZH2 (enhancer of zeste 2 polycomb repressive complex 2 subunit)
- TYMS (thymidylate synthetase)
- IFRD2 (interferon related developmental regulator 2)
- GZMB (granzyme B)
- BLNK (B cell linker)
- TFF1 (trefoil factor 1)
- H2BC8 (H2B clustered histone 8)
- BZW1 (basic leucine zipper and W2 domains 1)
- TACC1 (transforming acidic coiled-coil containing protein 1)
- CDC25B (cell division cycle 25B)
- NOLC1 (nucleolar and coiled-body phosphoprotein 1)
- HSPH1 (heat shock protein family H (Hsp110) member 1)
- SYNCRIP (synaptotagmin binding cytoplasmic RNA interacting protein)
- RAD23B (RAD23 nucleotide excision repair protein B)
- ELK3 (ETS transcription factor ELK3)
- ST14 (ST14 transmembrane serine protease matriptase)
- IER3 (immediate early response 3)
- CCL18 (C-C motif chemokine ligand 18)
- NR1H2 (nuclear receptor subfamily 1 group H member 2)
- TRIP13 (thyroid hormone receptor interactor 13)
- LTF (lactotransferrin)
- MCM3 (minichromosome maintenance complex component 3)
- FHL1 (four and a half LIM domains 1)
- PLBD1 (phospholipase B domain containing 1)
- MYBPC1 (myosin binding protein C1)
- CLPX (caseinolytic mitochondrial matrix peptidase chaperone subunit X)
- BIRC2 (baculoviral IAP repeat containing 2)
- EFHD2 (EF-hand domain family member D2)
- H2AC8 (H2A clustered histone 8)
- DCK (deoxycytidine kinase)
- MYBL2 (MYB proto-oncogene like 2)
- TCTN1 (tectonic family member 1)
- BIRC5 (baculoviral IAP repeat containing 5)
- TMPO (thymopoietin)
- KIF18B (kinesin family member 18B)
- DTL (denticleless E3 ubiquitin protein ligase adapter)
- IL13RA2 (interleukin 13 receptor subunit alpha 2)
- MLF1 (myeloid leukemia factor 1)
- AGPAT5 (1-acylglycerol-3-phosphate O-acyltransferase 5)
- CYP1B1 (cytochrome P450 family 1 subfamily B member 1)
- PRMT1 (protein arginine methyltransferase 1)
- EIF4G1 (eukaryotic translation initiation factor 4 gamma 1)
- CCND1 (cyclin D1)
- CD36 (CD36 molecule (CD36 blood group))
- ZMYM2 (zinc finger MYM-type containing 2)
- PBK (PDZ binding kinase)
- NKX3-1 (NK3 homeobox 1)
- TGFBR2 (transforming growth factor beta receptor 2)
- ANXA3 (annexin A3)
- SNRPB (small nuclear ribonucleoprotein polypeptides B and B1)
- NT5DC2 (5'-nucleotidase domain containing 2)
- GINS2 (GINS complex subunit 2)
- NUP58 (nucleoporin 58)
- CENPU (centromere protein U)
- DKK1 (dickkopf Wnt signaling pathway inhibitor 1)
- EREG (epiregulin)
- IGHM (immunoglobulin heavy constant mu)
- AMIGO2 (adhesion molecule with Ig like domain 2)
- MCM6 (minichromosome maintenance complex component 6)
- EZR (ezrin)
- MELK (maternal embryonic leucine zipper kinase)
- HSPA14 (heat shock protein family A (Hsp70) member 14)
- HOXC6 (homeobox C6)
- SLC35F2 (solute carrier family 35 member F2)
- PFKP (phosphofructokinase, platelet)
- CDC25A (cell division cycle 25A)
- EPHA3 (EPH receptor A3)
- SHB (SH2 domain containing adaptor protein B)
- EIF5A (eukaryotic translation initiation factor 5A)
- ODC1 (ornithine decarboxylase 1)

Gene list: LJP007 A375 24H-cabozantinib-10
